Organism: Homo sapiens
Source: Harmonizome dataset Tahoe Therapeutics Tahoe 100M Perturbation Atlas
Set type: drug perturbation
Association: gene-drug perturbation associations by differential expression of gene following drug perturbation
Measurement: gene expression by RNA-seq

Increased expression (100):
FTH1, H1-0, FRY, SLC5A3, FAM13A, CDK2AP2, BHLHE40, FOSB, ZBTB25, PER2, KDM3B, NFKBIZ, LRRC8C, TSC22D2, CCL20, DHFR, CITED2, GRB10, SEMA6A, TENT5A, FA2H, SCARB1, BLZF1, BIRC2, LRRC23,
SCNN1G, TRIM72, PEX19, PIK3R3, ADAM20, HMGA2, CCNL1, BAZ2A, DNER, CYP1B1, PKIA, LDHC, CYP51A1, NRXN3, BCL6, KRT86, RNF217, RNF144B, ZC3H12A, TMEM45B, HIVEP1, BAG5, CKS2, MYOCOS, STAT4,
BAG6, CRYM, RDH10, GTF2IRD2B, SNX31, FAM117B, DNHD1, GCAT, NBPF15, ARL9, GRAMD2A, ZBED6, PLSCR2, S100A8, TOB2, KIAA0753, CLMP, ANTXR2, CUL9, XG, TCEANC, CCDC18, FPGT-TNNI3K, KCNH5, CD109,
ZDHHC6, LGR4, DHCR7, TRNAU1AP, CCDC146, TICAM1, HAL, TRIM3, PRPSAP1, GPR137C, ANO3, SSPN, TLE4, SLC6A8, SDK1, HAP1, PPP1R13L, RING1, SLCO4A1, HS6ST3, NALF1, LSM11, PHKG2, AFF3, C1S

Decreased expression (100):
GAPDH, TXNRD1, ASPH, ERO1A, UBC, TMSB10, ENO1, PKM, HSP90B1, LOC112694756, EGFR, LAMC2, CEACAM6, LDHA, HSPA5, PTMA, RPS27A, MCL1, CAV1, RPS3, PCBP2, PRRC2C, TPT1, GRAMD1B, PPFIA1,
ACTG1, CANX, S100A10, NAMPT, ANXA2, PGK1, CTNNA1, PABPC1, ITGB1, THSD4, HNRNPU, GPRC5A, FTL, MYH9, CXCL8, EEF2, TES, CSNK1A1, DSCAM, SLC7A11, HDLBP, HSP90AB1, AHNAK, KRT18, SEMA3C,
RPS24, YWHAZ, MYOF, MYL12A, TOP1, P4HA1, SEC61G, B2M, KRT7, AKR1C1, HNRNPA2B1, CPE, DDX5, FNDC3B, SLTM, SEMA4B, SPDYA, RAB10, ELL2, RPS25, SLC38A1, STC1, PPP6R3, PTPRM, KDM3A,
CTNND1, DYNC1H1, AGAP1, SMG1, USP34, PDIA3, LAMB3, CYP24A1, STAT1, RPL37A, SMAD3, LMO7, PTGS2, ANKRD11, NAP1L1, NFE2L2, HSP90AA1, ZC3H11A, CEACAM5, SPAG9, CALR, EIF1, APP, ANKRD17, PDE4D

Gene list: Fulvestrant_NCI-H1573
Fulvestrant perturbation in NCI-H1573 cell line (Tahoe Therapeutics)
